Gene set: CPC004 HA1E 6H-tacrolimus-10.0
Species: Homo sapiens
Database: Enrichr library LINCS L1000 Chem Pert
Set type: genes differentially expressed after treatment with a drug or compound
Resource: https://clue.io/

Up-regulated or higher (72):
- ABCE1 (ATP binding cassette subfamily E member 1)
- ABI2 (abl interactor 2)
- ACO2 (aconitase 2)
- ACTL7A (actin like 7A)
- ALDH9A1 (aldehyde dehydrogenase 9 family member A1)
- ALDOA (aldolase, fructose-bisphosphate A)
- ANKRD12 (ankyrin repeat domain 12)
- ASCL1 (achaete-scute family bHLH transcription factor 1)
- ATP2A2 (ATPase sarcoplasmic/endoplasmic reticulum Ca2+ transporting 2)
- BEX4 (brain expressed X-linked 4)
- BIRC5 (baculoviral IAP repeat containing 5)
- CCND2 (cyclin D2)
- CD81 (CD81 molecule)
- CDC14B (cell division cycle 14B)
- CLEC1B (C-type lectin domain family 1 member B)
- CLN3 (CLN3 lysosomal/endosomal transmembrane protein, battenin)
- CMAS (cytidine monophosphate N-acetylneuraminic acid synthetase)
- COCH (cochlin)
- CTNNAL1 (catenin alpha like 1)
- DPF2 (double PHD fingers 2)
- DTL (denticleless E3 ubiquitin protein ligase adapter)
- EDA2R (ectodysplasin A2 receptor)
- EID1 (EP300 interacting inhibitor of differentiation 1)
- ENPP1 (ectonucleotide pyrophosphatase/phosphodiesterase 1)
- EP300 (EP300 lysine acetyltransferase)
- EPHX2 (epoxide hydrolase 2)
- ERC2 (ELKS/RAB6-interacting/CAST family member 2)
- HTR2C (5-hydroxytryptamine receptor 2C)
- HTR3A (5-hydroxytryptamine receptor 3A)
- HUS1 (HUS1 checkpoint clamp component)
- IL15 (interleukin 15)
- IL16 (interleukin 16)
- IL17RC (interleukin 17 receptor C)
- INHBE (inhibin subunit beta E)
- INVS (inversin)
- IPO7 (importin 7)
- ITFG2 (integrin alpha FG-GAP repeat containing 2)
- KAZALD1 (Kazal type serine peptidase inhibitor domain 1)
- KAZN (kazrin, periplakin interacting protein)
- KCND3 (potassium voltage-gated channel subfamily D member 3)
- KCNK7 (potassium two pore domain channel subfamily K member 7)
- KDR (kinase insert domain receptor)
- KRT31 (keratin 31)
- LOX (lysyl oxidase)
- NOC2L (NOC2 like nucleolar associated transcriptional repressor)
- NPEPL1 (aminopeptidase like 1)
- NR3C1 (nuclear receptor subfamily 3 group C member 1)
- NRP1 (neuropilin 1)
- PHC1 (polyhomeotic homolog 1)
- PLXDC1 (plexin domain containing 1)
- PLXNA1 (plexin A1)
- PREPL (prolyl endopeptidase like)
- PRR14L (proline rich 14 like)
- PTPRC (protein tyrosine phosphatase receptor type C)
- RAD50 (RAD50 double strand break repair protein)
- RFPL2 (ret finger protein like 2)
- RFX1 (regulatory factor X1)
- RNF34 (ring finger protein 34)
- RPA1 (replication protein A1)
- RPL18 (ribosomal protein L18)
- SIKE1 (suppressor of IKBKE 1)
- SLC22A1 (solute carrier family 22 member 1)
- SLC26A1 (solute carrier family 26 member 1)
- SLC3A2 (solute carrier family 3 member 2)
- SRC (SRC proto-oncogene, non-receptor tyrosine kinase)
- SSTR3 (somatostatin receptor 3)
- TADA3 (transcriptional adaptor 3)
- TAF1A (TATA-box binding protein associated factor, RNA polymerase I subunit A)
- TAF4 (TATA-box binding protein associated factor 4)
- TBC1D1 (TBC1 domain family member 1)
- TDRD3 (tudor domain containing 3)
- XPNPEP2 (X-prolyl aminopeptidase 2)

Down-regulated or lower (25):
MMP2 DCAF7 PPIL2 TSPAN4 DRAM1 COL4A1 CCNH ASIC2 ALDH3B1 RNH1 BBX EHMT1 RAC2 CDC40 BET1 PTPN1 ALDOB ANGEL2 MAN2B1 EHD1 CALM1 EIF1AX BCL7A AQP1 ME2
